Indacaterol (maleate)_LOX-IMVI
Homo sapiens, Harmonizome dataset Tahoe Therapeutics Tahoe 100M Perturbation Atlas

Indacaterol (maleate) perturbation in LOX-IMVI cell line (Tahoe Therapeutics)

Set type: drug perturbation
Association: gene-drug perturbation associations by differential expression of gene following drug perturbation
Measurement: gene expression by RNA-seq

Increased expression (100):
- DTNA (dystrobrevin alpha)
- EPB41L2 (erythrocyte membrane protein band 4.1 like 2)
- KDM3A (lysine demethylase 3A)
- EXT1 (exostosin glycosyltransferase 1)
- PGK1 (phosphoglycerate kinase 1)
- EFNA5 (ephrin A5)
- RUNX1 (RUNX family transcription factor 1)
- PPP1R15A (protein phosphatase 1 regulatory subunit 15A)
- SPAG9 (sperm associated antigen 9)
- APP (amyloid beta precursor protein)
- YBX3 (Y-box binding protein 3)
- ERRFI1 (ERBB receptor feedback inhibitor 1)
- NAMPT (nicotinamide phosphoribosyltransferase)
- WDR43 (WD repeat domain 43)
- ITGB1 (integrin subunit beta 1)
- RPL14 (ribosomal protein L14)
- PTK2 (protein tyrosine kinase 2)
- WDR45B (WD repeat domain 45B)
- MXI1 (MAX interactor 1, dimerization protein)
- CD109 (CD109 molecule)
- PSMD14 (proteasome 26S subunit, non-ATPase 14)
- MARCHF6 (membrane associated ring-CH-type finger 6)
- AKAP12 (A-kinase anchoring protein 12)
- EEF2 (eukaryotic translation elongation factor 2)
- NPM1 (nucleophosmin 1)
- FMNL2 (formin like 2)
- ATP13A3 (ATPase 13A3)
- ABL2 (ABL proto-oncogene 2, non-receptor tyrosine kinase)
- CXCL8 (C-X-C motif chemokine ligand 8)
- NUP58 (nucleoporin 58)
- MAP2K1 (mitogen-activated protein kinase kinase 1)
- RBM39 (RNA binding motif protein 39)
- DYRK1A (dual specificity tyrosine phosphorylation regulated kinase 1A)
- P4HA1 (prolyl 4-hydroxylase subunit alpha 1)
- SAMD4A (sterile alpha motif domain containing 4A)
- BRD2 (bromodomain containing 2)
- KMT2C (lysine methyltransferase 2C)
- PPP2R2A (protein phosphatase 2 regulatory subunit Balpha)
- NAP1L1 (nucleosome assembly protein 1 like 1)
- USP3 (ubiquitin specific peptidase 3)
- ZEB1 (zinc finger E-box binding homeobox 1)
- UBR5 (ubiquitin protein ligase E3 component n-recognin 5)
- MT2A (metallothionein 2A)
- HOOK2 (hook microtubule tethering protein 2)
- HSPA8 (heat shock protein family A (Hsp70) member 8)
- B2M (beta-2-microglobulin)
- HNRNPU (heterogeneous nuclear ribonucleoprotein U)
- DST (dystonin)
- QKI (QKI, KH domain containing RNA binding)
- RLF (RLF zinc finger)
- NEDD4 (NEDD4 E3 ubiquitin protein ligase)
- SCAF4 (SR-related CTD associated factor 4)
- PRRC2C (proline rich coiled-coil 2C)
- RAB1A (RAB1A, member RAS oncogene family)
- EIF3E (eukaryotic translation initiation factor 3 subunit E)
- ZNF292 (zinc finger protein 292)
- FGFR1 (fibroblast growth factor receptor 1)
- PTPRD (protein tyrosine phosphatase receptor type D)
- NCKAP1 (NCK associated protein 1)
- MMP12 (matrix metallopeptidase 12)
- TRA2A (transformer 2 alpha homolog)
- SLC2A3 (solute carrier family 2 member 3)
- TEAD1 (TEA domain transcription factor 1)
- HELZ (helicase with zinc finger)
- STRN3 (striatin 3)
- CDC73 (cell division cycle 73)
- PRRC2A (proline rich coiled-coil 2A)
- PAWR (pro-apoptotic WT1 regulator)
- EPG5 (ectopic P-granules 5 autophagy tethering factor)
- TFRC (transferrin receptor)
- TOP1 (DNA topoisomerase I)
- PPFIA1 (PPFI scaffold protein A1)
- OGA (O-GlcNAcase)
- KHDRBS3 (KH RNA binding domain containing, signal transduction associated 3)
- ENO2 (enolase 2)
- PPP6R3 (protein phosphatase 6 regulatory subunit 3)
- FAM162A (family with sequence similarity 162 member A)
- RPS3 (ribosomal protein S3)
- MORC3 (MORC family CW-type zinc finger 3)
- ERO1A (endoplasmic reticulum oxidoreductase 1 alpha)
- BNIP3 (BCL2 interacting protein 3)
- WAC (WW domain containing adaptor with coiled-coil)
- ZMYM2 (zinc finger MYM-type containing 2)
- RYBP (RING1 and YY1 binding protein)
- MYH9 (myosin heavy chain 9)
- MYO6 (myosin VI)
- CTNNB1 (catenin beta 1)
- SEPTIN10 (septin 10)
- RTTN (rotatin)
- MGAT5 (alpha-1,6-mannosylglycoprotein 6-beta-N-acetylglucosaminyltransferase)
- UBE2E2 (ubiquitin conjugating enzyme E2 E2)
- P4HA2 (prolyl 4-hydroxylase subunit alpha 2)
- TEX10 (testis expressed 10)
- HSPA5 (heat shock protein family A (Hsp70) member 5)
- EIF3H (eukaryotic translation initiation factor 3 subunit H)
- CNOT2 (CCR4-NOT transcription complex subunit 2)
- MSANTD3 (Myb/SANT DNA binding domain containing 3)
- HNRNPK (heterogeneous nuclear ribonucleoprotein K)
- PTPRJ (protein tyrosine phosphatase receptor type J)
- CASC3 (CASC3 exon junction complex subunit)

Decreased expression (100):
GAPDH, POTEF, PABPC1, VIM, CD44, RPS6, FTL, HSP90AA1, HMGA1, ACTG1, HSP90B1, MAP1B, NDRG1, PHLDA1, PDIA3, PTBP3, TOP2A, NUCKS1, TXNIP, CENPF, PTCHD4, AHNAK, LOC112694756, P4HB, STC1,
RPLP0, ACTR2, ZFP36L1, CALM1, HMGA2, PLEKHA5, CAV1, SLC38A2, RPS23, ERBIN, UGCG, NAV1, VPS13B, TPI1, NPC1, ANTXR1, FTH1, NIPBL, MARCKS, GBE1, PFN1, RACK1, KLF6, UBC, MAP4K4,
NLGN1, RPS25, DDAH1, RPL35A, MBD5, DIAPH3, PAN3, YWHAZ, MDM2, LDHA, ASPM, BLZF1, ZBTB20, ANKRD28, SMAD3, PKM, TRAM1, BDNF, LGALS1, ADAM19, OSMR, ERCC6L2, LDHB, TUBB, ALCAM,
PTMA, TGFBR2, TRPS1, EXOC4, RBMX, POLR2A, INTS6, MSR1, LPP, STAT1, CCN2, EIF4G3, TENM1, PAX3, SNX3, CKAP2, CSDE1, R3HDM1, PTEN, FOSL1, SMC4, RPS13, C6orf62, CNTLN, CREBBP
